CPC011 A375 6H-diphenylcyclopropenone-10.0
Homo sapiens, Enrichr library LINCS L1000 Chem Pert

Set type: genes differentially expressed after treatment with a drug or compound
Resource: https://clue.io/

Up-regulated or higher (98):
ATP6V1E1, NR0B2, CLEC16A, ARL4A, DNAH3, ELAC2, DLG1, CCL25, DYRK1B, REG1CP, C5, THRA, DAP, PIP4K2C, GOLGB1, DERA, ASRGL1, ELAVL1, JAK1, AMT, NREP, UTP25, ODR4, CNOT8, NR0B1,
CALR, EZH1, CRY2, MELK, CCND1, CCL17, TJAP1, RNF34, FN1, DICER1, ERG, ZNF586, FBXW12, AMZ2, AZGP1P1, UBE2C, VWA7, EDEM3, HOMER2, AP2S1, CNOT3, KCNMA1, AURKA, CCDC59, KLHL21,
AGPAT2, P4HA2, AKAP8L, MPIG6B, UBQLN2, CTBP1, ARHGEF6, MNAT1, IFI44L, EHD1, C11orf71, COPZ2, PHGDH, IL17RC, FOXC2, INVS, TMEM109, LOXL1, TLCD3A, ERLIN1, HEMK1, CD6, PTK2B, JPT2, LAP3,
MAST2, BSPRY, ASMTL-AS1, GFI1, EHD2, CDHR1, ZNF329, ADAM20, GCN1, HSPH1, HSP90B1, ARHGAP28, CALM3, HUS1, STXBP1, CA12, SLC27A3, APOE, FBXL12, IGHM, DDX28, ABCG1, CCR3

Down-regulated or lower (81):
- ALDH1A2 (aldehyde dehydrogenase 1 family member A2)
- CD164 (CD164 molecule)
- HBB (hemoglobin subunit beta)
- COPS7B (COP9 signalosome subunit 7B)
- KBTBD11 (kelch repeat and BTB domain containing 11)
- IREB2 (iron responsive element binding protein 2)
- KCNK5 (potassium two pore domain channel subfamily K member 5)
- IFT122 (intraflagellar transport 122)
- CANX (calnexin)
- EBP (EBP cholestenol delta-isomerase)
- APOA1 (apolipoprotein A1)
- POP4 (POP4 ribonuclease P/MRP subunit)
- LPGAT1 (lysophosphatidylglycerol acyltransferase 1)
- CDKN2D (cyclin dependent kinase inhibitor 2D)
- ATG9A (autophagy related 9A)
- EIF5A (eukaryotic translation initiation factor 5A)
- BCLAF1 (BCL2 associated transcription factor 1)
- KLC2 (kinesin light chain 2)
- ABCF2 (ATP binding cassette subfamily F member 2)
- KLHL22 (kelch like family member 22)
- PTPN1 (protein tyrosine phosphatase non-receptor type 1)
- KLKB1 (kallikrein B1)
- CTNND1 (catenin delta 1)
- GAL (galanin and GMAP prepropeptide)
- ANK2 (ankyrin 2)
- CDK19 (cyclin dependent kinase 19)
- DYNLT3 (dynein light chain Tctex-type 3)
- CAND2 (cullin associated and neddylation dissociated 2 (putative))
- RUVBL1 (RuvB like AAA ATPase 1)
- COPS8 (COP9 signalosome subunit 8)
- ASF1B (anti-silencing function 1B histone chaperone)
- ARHGAP33 (Rho GTPase activating protein 33)
- DHRS9 (dehydrogenase/reductase 9)
- RPAIN (RPA interacting protein)
- WSB2 (WD repeat and SOCS box containing 2)
- CARMIL1 (capping protein regulator and myosin 1 linker 1)
- PSD4 (pleckstrin and Sec7 domain containing 4)
- NR4A2 (nuclear receptor subfamily 4 group A member 2)
- ABCA4 (ATP binding cassette subfamily A member 4)
- CD320 (CD320 molecule)
- B4GALT7 (beta-1,4-galactosyltransferase 7)
- CALM1 (calmodulin 1)
- BAHCC1 (BAH domain and coiled-coil containing 1)
- EHMT1 (euchromatic histone lysine methyltransferase 1)
- FAM149B1 (family with sequence similarity 149 member B1)
- DTX2 (deltex E3 ubiquitin ligase 2)
- CPSF7 (cleavage and polyadenylation specific factor 7)
- H2AC4 (H2A clustered histone 4)
- ANGEL2 (angel homolog 2)
- RAC2 (Rac family small GTPase 2)
- FBXO11 (F-box protein 11)
- EYA2 (EYA transcriptional coactivator and phosphatase 2)
- CHN2 (chimerin 2)
- DCAF16 (DDB1 and CUL4 associated factor 16)
- LHX1 (LIM homeobox 1)
- GOLT1B (golgi transport 1B)
- CLEC7A (C-type lectin domain containing 7A)
- NPRL3 (NPR3 like, GATOR1 complex subunit)
- AKT1 (AKT serine/threonine kinase 1)
- FDFT1 (farnesyl-diphosphate farnesyltransferase 1)
- PLPP3 (phospholipid phosphatase 3)
- CEP164 (centrosomal protein 164)
- SNX11 (sorting nexin 11)
- WNT7A (Wnt family member 7A)
- CNDP2 (carnosine dipeptidase 2)
- JMJD6 (jumonji domain containing 6, arginine demethylase and lysine hydroxylase)
- IRF1 (interferon regulatory factor 1)
- NPRL2 (NPR2 like, GATOR1 complex subunit)
- H2BC8 (H2B clustered histone 8)
- CNOT7 (CCR4-NOT transcription complex subunit 7)
- MYCBP (MYC binding protein)
- FGA (fibrinogen alpha chain)
- TMED5 (transmembrane p24 trafficking protein 5)
- AHR (aryl hydrocarbon receptor)
- PTPN21 (protein tyrosine phosphatase non-receptor type 21)
- TDRD3 (tudor domain containing 3)
- WHRN (whirlin)
- VAMP3 (vesicle associated membrane protein 3)
- KERA (keratocan)
- CCL5 (C-C motif chemokine ligand 5)
- CWH43 (cell wall biogenesis 43 C-terminal homolog)
